Gene list: LJP006 A375 24H-withaferin-a-1.11
Species: Homo sapiens
Database: Enrichr library LINCS L1000 Chem Pert
Set type: genes differentially expressed after treatment with a drug or compound
Resource: https://clue.io/

Up-regulated or higher (71):
- UCHL1 (ubiquitin C-terminal hydrolase L1)
- HSPB8 (heat shock protein family B (small) member 8)
- HPS1 (HPS1 biogenesis of lysosomal organelles complex 3 subunit 1)
- ODC1 (ornithine decarboxylase 1)
- CRYAB (crystallin alpha B)
- RIOK3 (RIO kinase 3)
- IFRD1 (interferon related developmental regulator 1)
- GDF15 (growth differentiation factor 15)
- MYC (MYC proto-oncogene, bHLH transcription factor)
- FOLR1 (folate receptor alpha)
- PLAGL1 (PLAG1 like zinc finger 1)
- CITED2 (Cbp/p300 interacting transactivator with ED-rich tail 2)
- PDZK1IP1 (PDZK1 interacting protein 1)
- FOSB (FosB proto-oncogene, AP-1 transcription factor subunit)
- NUPR1 (nuclear protein 1, transcriptional regulator)
- RGS2 (regulator of G protein signaling 2)
- ATF3 (activating transcription factor 3)
- CYP1B1 (cytochrome P450 family 1 subfamily B member 1)
- GEM (GTP binding protein overexpressed in skeletal muscle)
- CDKN1A (cyclin dependent kinase inhibitor 1A)
- EGR3 (early growth response 3)
- SCPEP1 (serine carboxypeptidase 1)
- ZC3H15 (zinc finger CCCH-type containing 15)
- PROM1 (prominin 1)
- NIBAN1 (niban apoptosis regulator 1)
- NCK1 (NCK adaptor protein 1)
- CTH (cystathionine gamma-lyase)
- GRB10 (growth factor receptor bound protein 10)
- DUSP1 (dual specificity phosphatase 1)
- CHAC1 (ChaC glutathione specific gamma-glutamylcyclotransferase 1)
- CLU (clusterin)
- HSPH1 (heat shock protein family H (Hsp110) member 1)
- NR4A1 (nuclear receptor subfamily 4 group A member 1)
- PMAIP1 (phorbol-12-myristate-13-acetate-induced protein 1)
- GPX3 (glutathione peroxidase 3)
- LTF (lactotransferrin)
- IER2 (immediate early response 2)
- LCP1 (lymphocyte cytosolic protein 1)
- NPC1 (NPC intracellular cholesterol transporter 1)
- JUN (Jun proto-oncogene, AP-1 transcription factor subunit)
- HSPA6 (heat shock protein family A (Hsp70) member 6)
- SQSTM1 (sequestosome 1)
- GADD45B (growth arrest and DNA damage inducible beta)
- HMOX1 (heme oxygenase 1)
- H2BC12 (H2B clustered histone 12)
- GMPR (guanosine monophosphate reductase)
- ISG20 (interferon stimulated exonuclease gene 20)
- EPHX1 (epoxide hydrolase 1)
- GADD45A (growth arrest and DNA damage inducible alpha)
- JUNB (JunB proto-oncogene, AP-1 transcription factor subunit)
- ALDH2 (aldehyde dehydrogenase 2 family member)
- HSPA1A (heat shock protein family A (Hsp70) member 1A)
- CD55 (CD55 molecule (Cromer blood group))
- H2BC12L (H2B clustered histone 12 like)
- CEBPB (CCAAT enhancer binding protein beta)
- ZFP36 (ZFP36 zinc finger CCCH-type)
- ASNS (asparagine synthetase (glutamine-hydrolyzing))
- ARMCX3 (armadillo repeat containing X-linked 3)
- ASS1 (argininosuccinate synthase 1)
- NFIL3 (nuclear factor, interleukin 3 regulated)
- CHI3L1 (chitinase 3 like 1)
- EGR2 (early growth response 2)
- AKAP8L (A-kinase anchoring protein 8 like)
- PPP1R15A (protein phosphatase 1 regulatory subunit 15A)
- CCN1 (cellular communication network factor 1)
- PDGFA (platelet derived growth factor subunit A)
- EGR1 (early growth response 1)
- FOS (Fos proto-oncogene, AP-1 transcription factor subunit)
- ZNF274 (zinc finger protein 274)
- UFM1 (ubiquitin fold modifier 1)
- ADM (adrenomedullin)

Down-regulated or lower (82):
ACTR2 ADGRG6 AHNAK AHR AKAP12 ALCAM ALDH1A3 ARHGDIB BASP1 BCHE BTBD3 CAMK2N1 CAST CAV1 CCND1 CD74 CDC42EP3 CDH11 CEACAM6 CHGB COL1A2 COL3A1 CRIP2 CYP4B1 DKK3
DLGAP5 DPYD DPYSL2 DPYSL3 DUSP4 EDNRB EHBP1 EPHA3 ERBB3 EREG ETV1 F2R FERMT1 HLA-DPA1 HLA-DRA HMGB3 HNRNPA0 HPGD IMPDH2 INA KIF20A LAMA4 LAMB1 LEPR LITAF
LUM MAGEA12 MAGEA3 MAGEA6 MAP7 MARCKS MPZL2 NR2F1 NREP NT5E PCSK1 PLAT QPCT RPS5 S100A4 SEMA5A SLC26A2 SORL1 SPARC ST3GAL5 SYT1 THBS1 TIMP3 TMX4 TNS3
TOP2A TSPAN13 UPK1B VCAN WWTR1 XYLT1 ZNF395
